Organism: Homo sapiens
Source: Enrichr library SysMyo Muscle Gene Sets
Set type: genes differentially expressed in disease samples or models against controls
Resource: http://sys-myo.rhcloud.com/

Up-regulated or higher (7):
FBXL17, HSPA2, KIF1B, LIMCH1, PPP1R3D, RP11-690D19.3, UBE2Q2

Gene set: MGS367 Human adult quad type2 diabetes v healthy GSE18732
Study: GSE18732
